Organism: Homo sapiens
Source: Harmonizome dataset Carcinogenome Chemical Perturbation Carcinogenicity Signatures
Set type: small molecule perturbation
Association: gene-small molecule perturbation associations by differential expression of gene following small molecule perturbation
Measurement: gene expression by L1000 assay

Increased expression (22):
HBA1, SNX11, EIF1AY, KDM5D, TBXA2R, SLC75A1, DDX3Y, NUP62, KLHL21, CARD8, USP9Y, GP1BA, HOXA4, RNF4, DHDDS, ITGA7, ZBTB16, NHLRC2, BMPR1A, TENT5A, AZU1, KANK1

Decreased expression (30):
PLK2, KRT7, SMC1A, ACP5, ZFYVE16, CREG1, RAB15, HPRT1, NDN, SH3GLB2, PDCD1, FGGY, PNPLA4, RALGDS, COL5A1, AP4M1, NLRP4, UBA1, MNX1, CDK16, COMP, KDM5C, SYT1, COL6A3, UROS,
HEXB, SLC9B2, ZDHHC11B, HERPUD1, KDM7A

Gene set: CRCGN015_MCF10A_48H:O21
sulfallate 11.19 um perturbation at 48 h in MCF10A (Carcinogenome)
